Organism: Homo sapiens
Source: Harmonizome dataset LINCS L1000 CMAP Signatures of Differentially Expressed Genes for Small Molecules
Set type: small molecule perturbation
Association: gene-small molecule associations by differential expression of gene following small molecule perturbation
Measurement: gene expression by L1000 assay

Increased expression (38):
- TMEM97 (transmembrane protein 97)
- HSPA1A (heat shock protein family A (Hsp70) member 1A)
- HSPD1 (heat shock protein family D (Hsp60) member 1)
- IQGAP1 (IQ motif containing GTPase activating protein 1)
- DNAJB2 (DnaJ heat shock protein family (Hsp40) member B2)
- 1060P11.3
- ASNS (asparagine synthetase (glutamine-hydrolyzing))
- CDC42EP3 (CDC42 effector protein 3)
- ATP2C1 (ATPase secretory pathway Ca2+ transporting 1)
- SLC2A1 (solute carrier family 2 member 1)
- CAST (calpastatin)
- KRT19 (keratin 19)
- HSPA6 (heat shock protein family A (Hsp70) member 6)
- MAPKAPK5 (MAPK activated protein kinase 5)
- DDIT4 (DNA damage inducible transcript 4)
- SERPINH1 (serpin family H member 1)
- ARG2 (arginase 2)
- TNNT1 (troponin T1, slow skeletal type)
- HMOX1 (heme oxygenase 1)
- HK1 (hexokinase 1)
- IFRD1 (interferon related developmental regulator 1)
- ABHD4 (abhydrolase domain containing 4, N-acyl phospholipase B)
- HSPE1 (heat shock protein family E (Hsp10) member 1)
- HSP90AB1 (heat shock protein 90 alpha family class B member 1)
- P4HA2 (prolyl 4-hydroxylase subunit alpha 2)
- TUBA4A (tubulin alpha 4a)
- COL8A2 (collagen type VIII alpha 2 chain)
- ABCB6 (ATP binding cassette subfamily B member 6 (LAN blood group))
- HSPA8 (heat shock protein family A (Hsp70) member 8)
- HSPH1 (heat shock protein family H (Hsp110) member 1)
- SLC7A11 (solute carrier family 7 member 11)
- PIR (pirin)
- DNAJB1 (DnaJ heat shock protein family (Hsp40) member B1)
- LOX (lysyl oxidase)
- PTP4A1 (protein tyrosine phosphatase 4A1)
- PSAT1 (phosphoserine aminotransferase 1)
- S100A8 (S100 calcium binding protein A8)
- CD24 (CD24 molecule)

Decreased expression (27):
- RPS11 (ribosomal protein S11)
- SOX4 (SRY-box transcription factor 4)
- CDH2 (cadherin 2)
- AKAP12 (A-kinase anchoring protein 12)
- TFPI2 (tissue factor pathway inhibitor 2)
- RELB (RELB proto-oncogene, NF-kB subunit)
- ALDH1A3 (aldehyde dehydrogenase 1 family member A3)
- CAV1 (caveolin 1)
- RHOH (ras homolog family member H)
- SPRR2B (small proline rich protein 2B)
- RPL37A (ribosomal protein L37a)
- GRB14 (growth factor receptor bound protein 14)
- OPHN1 (oligophrenin 1)
- SCD5 (stearoyl-CoA desaturase 5)
- RFTN1 (raftlin, lipid raft linker 1)
- ID2 (inhibitor of DNA binding 2)
- PIP (prolactin induced protein)
- DMD (dystrophin)
- XBP1 (X-box binding protein 1)
- MYC (MYC proto-oncogene, bHLH transcription factor)
- IMPDH2 (inosine monophosphate dehydrogenase 2)
- MAFB (MAF bZIP transcription factor B)
- B3GNT1
- CFI (complement factor I)
- NFKBIA (NFKB inhibitor alpha)
- BAMBI (BMP and activin membrane bound inhibitor)
- IKZF1 (IKAROS family zinc finger 1)

Gene list: BRD-K81473043_-666_MCF7_6.0_h_0.35_um
